# amoxicillin-6285

Organism: Homo sapiens
Source: Harmonizome dataset CMAP Signatures of Differentially Expressed Genes for Small Molecules
Set type: small molecule perturbation
Association: gene-small molecule associations by differential expression of gene following small molecule perturbation
Measurement: gene expression by microarray

Increased expression (99):
ATP10B, CHRNA6, COBLL1, PCDH12, GNL3LP1, NOVA1, CD52, SLC7A9, CRMP1, SIRAL2, COQ7, WIPF1, DTX2P1-UPK3BP1-PMS2P11, EFR3B, BRF2, LRRFIP1, FLJ21369, FAAP24, SPTBN1, MTA1, WWOX, SLC24A1, ELAVL3, TBC1D17, SNCA,
ANKRD1, SLC10A1, PHLDB1, RRAGB, HFE, LMF1, NPEPL1, BDKRB2, DVL2, MRTFA, ASPHD1, CCR2, SAMD9, IMPG2, PRSS8, CTNND2, TMEM8B, ZNF688, SLC37A1, ST3GAL6, CEACAM5, CDH3, ROR1, CALD1, RECQL5,
TUBA3C, CDC25A, DSCAM, ABCA7, CPT1A, DNAJB12, SSH3, NFKBIB, PATJ, CTNS, SRPX2, PAFAH2, CACNA2D2, PLXND1, LEF1, NAALAD2, PTPRE, RPLP2, KRT6B, SCN3B, COL9A3, OR2H2, TMEM63A, ZBTB14, LLPH,
SUN2, CEP162, MYH14, MX1, AMDHD2, CROCC, TK2, CTRC, ZMAT5, TBX5, CLUHP3, TRD, CYP4F11, LAMA4, SPSB3, RUSC2, CST4, SNX13, RAB27B, SHMT1, CIB2, ABI2, FXR2, RAD54L2

Decreased expression (97):
- PHGDH (phosphoglycerate dehydrogenase)
- PC (pyruvate carboxylase)
- GRAMD4 (GRAM domain containing 4)
- AP1G2 (adaptor related protein complex 1 subunit gamma 2)
- VASP (vasodilator stimulated phosphoprotein)
- YJU2 (YJU2 splicing factor homolog)
- BIK (BCL2 interacting killer)
- CIAO3 (cytosolic iron-sulfur assembly component 3)
- ANXA2P3 (annexin A2 pseudogene 3)
- DDX6 (DEAD-box helicase 6)
- ZNF212 (zinc finger protein 212)
- CHKB (choline kinase beta)
- COG7 (component of oligomeric golgi complex 7)
- MYO19 (myosin XIX)
- IMPDH1 (inosine monophosphate dehydrogenase 1)
- F3 (coagulation factor III, tissue factor)
- SLITRK5 (SLIT and NTRK like family member 5)
- ZSCAN5A (zinc finger and SCAN domain containing 5A)
- TCF7L1 (transcription factor 7 like 1)
- H3C8 (H3 clustered histone 8)
- POLD4 (DNA polymerase delta 4, accessory subunit)
- ELP3 (elongator acetyltransferase complex subunit 3)
- HDAC5 (histone deacetylase 5)
- SLC5A6 (solute carrier family 5 member 6)
- LNPEP (leucyl and cystinyl aminopeptidase)
- UBAC1 (UBA domain containing 1)
- MANEA (mannosidase endo-alpha)
- DOLK (dolichol kinase)
- STIMATE (STIM activating enhancer)
- MAPK3 (mitogen-activated protein kinase 3)
- LYRM2 (LYR motif containing 2)
- SCG5 (secretogranin V)
- H2AC17 (H2A clustered histone 17)
- DAPP1 (dual adaptor of phosphotyrosine and 3-phosphoinositides 1)
- EVPL (envoplakin)
- EXOSC5 (exosome component 5)
- BSPRY (B-box and SPRY domain containing)
- ERN2 (endoplasmic reticulum to nucleus signaling 2)
- MLF2 (myeloid leukemia factor 2)
- SCRN3 (secernin 3)
- STBD1 (starch binding domain 1)
- GABPA (GA binding protein transcription factor subunit alpha)
- NPM3 (nucleophosmin/nucleoplasmin 3)
- SEMA3A (semaphorin 3A)
- PECR (peroxisomal trans-2-enoyl-CoA reductase)
- QTRT1 (queuine tRNA-ribosyltransferase catalytic subunit 1)
- SH3BGR (SH3 domain binding glutamate rich protein)
- FBXL4 (F-box and leucine rich repeat protein 4)
- BOLA1 (bolA family member 1)
- MAP3K2 (mitogen-activated protein kinase kinase kinase 2)
- ZNF304 (zinc finger protein 304)
- NOTCH1 (notch receptor 1)
- CADPS2 (calcium dependent secretion activator 2)
- PRR7 (proline rich 7, synaptic)
- ZKSCAN4 (zinc finger with KRAB and SCAN domains 4)
- MOXD1 (monooxygenase DBH like 1)
- H1-4 (H1.4 linker histone, cluster member)
- DENND2B (DENN domain containing 2B)
- DHRS7B (dehydrogenase/reductase 7B)
- ZNF385D (zinc finger protein 385D)
- ALDOC (aldolase, fructose-bisphosphate C)
- AATF (apoptosis antagonizing transcription factor)
- KDM4D (lysine demethylase 4D)
- MYO1D (myosin ID)
- BGLAP (bone gamma-carboxyglutamate protein)
- RANBP17 (RAN binding protein 17)
- SYTL2 (synaptotagmin like 2)
- TMEM183A (transmembrane protein 183A)
- IL17RA (interleukin 17 receptor A)
- ARRB2 (arrestin beta 2)
- TUBA3D (tubulin alpha 3d)
- BDH1 (3-hydroxybutyrate dehydrogenase 1)
- TOP6BL (TOP6B like initiator of meiotic double strand breaks)
- TAOK1 (TAO kinase 1)
- CCS (copper chaperone for superoxide dismutase)
- PALMD (palmdelphin)
- TAF13 (TATA-box binding protein associated factor 13)
- GAL3ST4 (galactose-3-O-sulfotransferase 4)
- OAS3 (2'-5'-oligoadenylate synthetase 3)
- SLC75A1 (solute carrier family 75 member 1)
- ENO2 (enolase 2)
- TINF2 (TERF1 interacting nuclear factor 2)
- OR7E47P (olfactory receptor family 7 subfamily E member 47 pseudogene)
- ATF7IP2 (activating transcription factor 7 interacting protein 2)
- DYNC1I1 (dynein cytoplasmic 1 intermediate chain 1)
- GUCY1A1 (guanylate cyclase 1 soluble subunit alpha 1)
- TRIM45 (tripartite motif containing 45)
- ZNF767P (zinc finger family member 767, pseudogene)
- TMEM132A (transmembrane protein 132A)
- CINP (cyclin dependent kinase 2 interacting protein)
- SPATA2L (spermatogenesis associated 2 like)
- H2AC14 (H2A clustered histone 14)
- YJU2B (YJU2 splicing factor homolog B)
- FADS2 (fatty acid desaturase 2)
- FANCF (FA complementation group F)
- IFNAR1 (interferon alpha and beta receptor subunit 1)
- RGS17 (regulator of G protein signaling 17)
